Cell-essential genes in DLD-1
Homo sapiens, BioGRID ORCS

Cells: DLD-1 (Colonic Adenocarcinoma Cell Line)
Setup: Timecourse, 10 Doublings
Phenotype: cell proliferation
Library: CRISPRn (Martin, 2017) (CRISPRn, knockout, Cas9)
Format: Pool, negative selection
Genes scored: 18150
Analysis: EdgeR
Hit criterion: Score.1 (Log2) < -2.0 AND Score.2 (q-Value) < 0.05
Study: Martin TD (2017), PMID 28700943

Hits (234):
GMPPB, GINS2, RPL23, NOP56, RPS11, POLR2J, RPS15, PSMG3, DDX56, RPL5, CCT3, POLR2J3, RPSA, RUVBL2, PRMT1, CDC123, ALDOA, DHFR, PRELID1, TBCC, RPL34, RPS3A, RPL35A, CHORDC1, DCTN5,
CLNS1A, RPL6, AIRIM, EXOSC4, DDX23, TSFM, ROMO1, DNAJC9, HSPA9, RPS19, RPS8, ESPL1, RPL10, PTPMT1, PRPF6, TFRC, ABCB7, RPS4X, CENPW, HSD17B10, PRMT5, SEC13, MRPS22, AFG2B, CFAP298,
RPL8, RPL36, SLC7A6OS, RPS2, DDOST, HARS1, SRSF2, ALG2, RPS28, FARSA, PUF60, TSEN54, EEF2, RPL37, RPL13A, RPL10A, PSMB3, RPLP0, DHDDS, GAPDH, RPL26, DDX54, DDX49, ACO2, SPC24,
RRS1, PSMD4, SAE1, PRPF19, DHX38, DNAJC11, EIF3CL, PMF1, INCENP, FIP1L1, EIF3D, TUBGCP3, EXOSC6, RPS5, BUD31, PWP2, DHPS, DPAGT1, POLR2L, PSMD7, UQCRFS1, BUB3, GPN2, RPP21, RPL18,
FBL, TIMELESS, BRF2, CDC5L, UTP3, DOLK, KLF16, CCDC116, SUPV3L1, EIF2B1, SART1, ELP5, PSMC5, CYC1, INTS9, PSMB4, PSMC4, ATP2A2, RFC2, PYROXD1, CENPM, RPL7A, CIAO1, SPOUT1, HJURP,
TIMM10, ISCA1, CDC45, BCS1L, TCP1, SNAPC4, MRPL28, YARS2, ATP5F1D, GUK1, RPAP1, PRPS2, TP53RK, SARS2, NOP14, BANF1, H2BC21, PNISR, DDX18, HSCB, GADD45GIP1, XRCC6, RPL29, ANAPC2, RTF2,
SMN1, SF3A2, COPS5, RPN1, AHCY, PRPF31, ATP6V1B2, MRPL27, RPS9, ATP6V1F, EIF2B4, GNL3, RPL7L1, CENPA, ARMC7, NCAPH2, NHP2, DHODH, IPO13, SPCS2, POLR3E, TMEM258, EIF3G, TINF2, FNTB,
DOHH, NSMCE3, SOX4, CPSF1, CTC1, RPA3, ADSS2, CDT1, RPL18A, RPS18, PSTK, ELP6, SMN2, TONSL, FBXO41, H2BC3, FDXR, NELFA, SAMM50, CCT5, DMAP1, PRPF38B, SURF6, SUPT5H, DYNC1H1,
DHX37, RPP40, MRPS5, FAM50A, SNRNP70, POLR3H, EEF1G, PNKP, TKT, UTP23, QARS1, MED11, RPL37A, FKBPL, CSNK2B, GTF3C3, AARS2, PPIL2, PNN, TFIP11, EIF3C, RPTOR, SDHB, DAP3, CENATAC,
POLE, POP5, EARS2, EIF4G1, MRPL45, SON, TBL3, MRPS24, SHQ1
